Lucitanib
Homo sapiens, Enrichr library LINCS L1000 Chem Pert Consensus Sigs

Set type: genes differentially expressed after treatment with a drug or compound
Resource: https://maayanlab.cloud/sigcom-lincs/#/Download

Up-regulated or higher (246):
SFRP4, IGF2BP3, WDFY3, FABP4, BST2, S100A2, CTSK, PPARG, MEIS1, KANK2, PLTP, TBL1X, ZFC3H1, PRAME, SLC39A6, DDX60, OAS3, GBP2, LAP3, BPHL, FOXO1, PDE10A, IFIH1, CCN1, PTHLH,
BICC1, SMCHD1, FOXJ3, F13A1, IFI44L, PFKM, JMJD1C, PRKDC, AQP3, ADH1B, SERPINB3, HSPB8, NAA15, USP7, NPY1R, PPP3CA, LPL, AGTR1, PFKFB3, GNAS, GOLM1, HOXC6, ZNF532, ZNF217, COL4A6,
SLC30A1, LAMC1, TNFSF10, IFI6, SPINK1, MDK, THSD7A, PAPSS1, LRRFIP1, TGFBI, DEGS1, PTGER3, HELLS, CFD, MX1, XAF1, OAS2, NINL, PTPN13, ISG15, MICB, SNAI2, COL14A1, KRT14, GNG11,
AXL, CDC7, ADIPOQ, FBLN1, TGFBR3, OSBPL10, ALDH1A2, TUBB2B, ESYT1, WIPF1, RBM6, PELI1, NID1, BASP1, DDX3X, MMD, IGF1R, E2F2, SP110, CREBBP, TRIM38, AHNAK2, L1CAM, EP300, ANKS1A,
C2CD2, BAZ1A, FRZB, CRIP1, RSAD2, ARHGEF40, GSTA1, GAS1, MFAP4, HMGA2, TPBG, EIF4G1, FKBP11, PTBP2, SPARCL1, IFI44, RBMS1, LAMB1, ADAR, E2F3, ESR1, KRT17, IGF1, CNN3, MYH11,
IFI27, CRISP3, IFIT1, ANKRD11, HAUS2, LRIG1, SERPINB4, LPIN2, COL4A5, SLC20A1, ECM1, ACKR3, COL4A1, ACTG2, COL5A2, NUDT9, EDEM1, CARMIL1, OAS1, RBM26, EGR1, IL6R, CASP8, NFATC3, TUT4,
SORBS1, ZNF281, TPD52, OASL, TRIM14, IFIT3, ABHD3, SERPING1, NETO2, TNC, SLC27A3, IFI16, CHRDL1, SVIL, LAMA3, SPON1, AIM2, APOD, CSRP1, ZNF160, SFRP1, GEM, ASPH, GUCY1A1, SLC26A2,
NBPF10, NEMP1, SAMHD1, LPP, YTHDC2, MX2, FNDC3A, PGAM1, COL15A1, SYNM, PCOLCE, DUSP7, ITIH5, NCOA2, WLS, MEOX2, EIF5B, ZNF423, TRAF5, GRK5, CKAP4, BCHE, CASP10, THOC2, ELK3,
G0S2, SLC24A3, USP33, IFITM1, PRRC2C, ITGA6, TUBB6, KRT13, VCL, CHD4, NPTX2, CHN1, GSTM3, CLGN, NFIB, SPRR3, PLAT, TPPP3, PTP4A3, LY6E, ZNF562, SCUBE2, PPIG, NLGN4X, TNFRSF1A,
PIAS3, KIAA0040, PCSK5, RBM34, ALDH1A3, COL6A1, MBOAT7, FGFR1, PTGIS, DPT, GPM6B, MMP2, SV2C, HERC5, NUP107, MGP, LEF1, CALCA, LTB, SCGB1D2, C1R

Down-regulated or lower (245):
KRT8, CCNB1IP1, BCL2L1, NR1H2, FGGY, C1QA, PLPP3, MAGEH1, RPL26, RAD23B, FGFR4, SMCO4, BBOX1, ALOX5AP, ID2, CHST2, PCNA, SNCA, ALCAM, RPL36, EIF5, RPL35, RGS10, ENG, IGLL1,
KRT18, MRPL23, ATP6V0E2, PLS3, ADI1, KLHDC3, IDH2, TMEM176A, BSPRY, TNFRSF11B, NR1D2, DIPK1A, POLR2E, PRSS8, PGD, TMEM38B, RASA1, PRPF4, CKS2, SLC7A11, S100A9, PEA15, TFDP2, LAT2, RGS1,
ATP8A1, SAE1, ARHGAP22, ITFG1, TEX261, HMGCL, PAK1, SERPINB2, PRDX4, HPGDS, TAGLN2, KRT19, SH3GLB2, LGALS2, GADD45B, MT1G, CTNND1, PITPNC1, POLE3, HSPB1, CTSH, ETHE1, TJP2, CXCL9, PRMT1,
RIMS3, SYNGR2, SORT1, RPS27L, TIMM9, CLDN4, LILRA4, TMED3, CXCL2, AOC1, TNIP1, GADD45A, SLC27A5, TLR4, ICAM2, CITED2, NID2, EIF2D, PERP, CEMIP, GJA1, CXCL3, CLIC3, ACOT9, GGT1,
FTH1, SPINK2, RSL24D1, LCN2, ABHD17A, GPX3, DEPP1, CAPG, CLTB, PEG3, IL2RG, SERPINA1, AKR1C3, SESN1, RMDN3, TARBP1, CRYAB, DACT1, KRT23, SNRPB, SLC15A2, COPS2, GSE1, PON3, RNF43,
MRPL40, NQO1, GAPDH, ASL, COPE, KRT7, TSC22D3, BAMBI, AKR1A1, APOC1, CD38, ACSL1, TPM4, TCEAL9, PKIG, CDC34, NEBL, SELL, TMEM176B, GOLT1B, BCL2A1, CNTNAP2, SAT1, TIMM10, RUVBL2,
RPS5, PPP1R15A, SMAD6, CCDC85B, G6PD, SMYD2, CYB5A, TF, PADI2, NUPR1, RAB3B, LTF, ABHD11, HOPX, PSTPIP2, HAMP, OLFM4, SELENOW, MMP7, GPX2, RGS2, CD177, CLDN8, AKT3, NCOA4,
UBE2S, EPCAM, HBB, MT1E, CNIH1, VSNL1, STAR, CSTA, S100A8, NMD3, EXPH5, SEC13, CCNB2, SUV39H1, ETFA, RNASE6, RPL29, CAMK2N1, SLC5A6, EPS8, HBD, MECR, HPCAL1, BSG, ITGAE,
ARPP19, GLUL, PPM1H, COMMD4, CHI3L1, ICA1, BIN2, EPHX1, SPINT2, EPB41L4B, C1QB, KAZN, HTRA1, CORO1A, ADAMDEC1, DDAH1, RAI14, SOX9, PHACTR2, TCTA, MPC2, DCXR, PAN2, S100P, TGFB1,
GABRP, TARP, CTSD, SAMSN1, APOC2, NREP, CA2, STX12, COBLL1, TFRC, GSTP1, DAZAP2, PEF1, MUC5B, ENC1, PYCARD, CD69, GCAT, NMU, CXADR
